Organism: Homo sapiens
Source: Enrichr library LINCS L1000 Chem Pert
Set type: genes differentially expressed after treatment with a drug or compound
Resource: https://clue.io/

Up-regulated or higher (47):
- GAP43 (growth associated protein 43)
- EIF1AX (eukaryotic translation initiation factor 1A X-linked)
- CAB39 (calcium binding protein 39)
- KDM3A (lysine demethylase 3A)
- ZNF862 (zinc finger protein 862)
- ABCA6 (ATP binding cassette subfamily A member 6)
- PMAIP1 (phorbol-12-myristate-13-acetate-induced protein 1)
- HSPH1 (heat shock protein family H (Hsp110) member 1)
- ARHGAP28 (Rho GTPase activating protein 28)
- DLGAP1 (DLG associated protein 1)
- H3C11 (H3 clustered histone 11)
- POU5F1P4 (POU class 5 homeobox 1 pseudogene 4)
- CDC20 (cell division cycle 20)
- EP400 (E1A binding protein p400)
- CBFA2T2 (CBFA2/RUNX1 partner transcriptional co-repressor 2)
- IGHM (immunoglobulin heavy constant mu)
- SYNE2 (spectrin repeat containing nuclear envelope protein 2)
- ELF5 (E74 like ETS transcription factor 5)
- CA12 (carbonic anhydrase 12)
- CAPN9 (calpain 9)
- DSG2 (desmoglein 2)
- ENPP1 (ectonucleotide pyrophosphatase/phosphodiesterase 1)
- ZNF91 (zinc finger protein 91)
- CEP72 (centrosomal protein 72)
- BATF (basic leucine zipper ATF-like transcription factor)
- CDC14B (cell division cycle 14B)
- G6PC2 (glucose-6-phosphatase catalytic subunit 2)
- CLTA (clathrin light chain A)
- EFCAB11 (EF-hand calcium binding domain 11)
- EPAS1 (endothelial PAS domain protein 1)
- CACYBP (calcyclin binding protein)
- ATP6V1F (ATPase H+ transporting V1 subunit F)
- C11orf71 (chromosome 11 open reading frame 71)
- NAXD (NAD(P)HX dehydratase)
- CIB2 (calcium and integrin binding family member 2)
- NOTCH1 (notch receptor 1)
- DLGAP4 (DLG associated protein 4)
- ZNF821 (zinc finger protein 821)
- FNDC4 (fibronectin type III domain containing 4)
- TMEM230 (transmembrane protein 230)
- ADAM28 (ADAM metallopeptidase domain 28)
- CEP104 (centrosomal protein 104)
- MELK (maternal embryonic leucine zipper kinase)
- BABAM2 (BRISC and BRCA1 A complex member 2)
- NMT1 (N-myristoyltransferase 1)
- ABCA5 (ATP binding cassette subfamily A member 5)
- RFC5 (replication factor C subunit 5)

Down-regulated or lower (29):
NPEPL1, ADRA1A, WASHC3, BICD2, KIF14, HDAC6, NR4A2, RREB1, RPA1, BRD3OS, IFNA2, MTCL1, CACNA1I, DDX28, CYLD, DYNC1LI2, TNFAIP8, WSB2, ZNF10, ATP5MJ, REEP4, WNT7A, PKLR, PIN1, AHNAK,
ABHD2, SOX11, BMAL1, LONP2

Gene set: CPC018 MCF7 6H-r-96544 hydrochloride-10.0
